# BRD-K74305673_-666_MCF7_6.0_h_10.0_um

Organism: Homo sapiens
Source: Harmonizome dataset LINCS L1000 CMAP Signatures of Differentially Expressed Genes for Small Molecules
Set type: small molecule perturbation
Association: gene-small molecule associations by differential expression of gene following small molecule perturbation
Measurement: gene expression by L1000 assay

Increased expression (108):
- 1060P11.3
- ACSL1 (acyl-CoA synthetase long chain family member 1)
- ADGRG1 (adhesion G protein-coupled receptor G1)
- APOBEC3B (apolipoprotein B mRNA editing enzyme catalytic subunit 3B)
- AQP3 (aquaporin 3 (Gill blood group))
- ARHGEF2 (Rho/Rac guanine nucleotide exchange factor 2)
- ASNS (asparagine synthetase (glutamine-hydrolyzing))
- ASS1 (argininosuccinate synthase 1)
- ATF3 (activating transcription factor 3)
- ATF4 (activating transcription factor 4)
- ATXN1 (ataxin 1)
- BHLHE40 (basic helix-loop-helix family member e40)
- BRD4 (bromodomain containing 4)
- CA2 (carbonic anhydrase 2)
- CAPN2 (calpain 2)
- CHAC1 (ChaC glutathione specific gamma-glutamylcyclotransferase 1)
- CLIC4 (CLIC family member 4)
- CPD (carboxypeptidase D)
- CST6 (cystatin E/M)
- CTH (cystathionine gamma-lyase)
- DDAH1 (dimethylarginine dimethylaminohydrolase 1)
- DDIT3 (DNA damage inducible transcript 3)
- DDIT4 (DNA damage inducible transcript 4)
- DNAJA3 (DnaJ heat shock protein family (Hsp40) member A3)
- DNAJC12 (DnaJ heat shock protein family (Hsp40) member C12)
- DUSP4 (dual specificity phosphatase 4)
- DUSP5 (dual specificity phosphatase 5)
- DUSP6 (dual specificity phosphatase 6)
- EGR1 (early growth response 1)
- ESRP1 (epithelial splicing regulatory protein 1)
- FADS1 (fatty acid desaturase 1)
- FADS2 (fatty acid desaturase 2)
- FHL2 (four and a half LIM domains 2)
- FOSB (FosB proto-oncogene, AP-1 transcription factor subunit)
- FOXO3 (forkhead box O3)
- GADD45A (growth arrest and DNA damage inducible alpha)
- GAREM1 (GRB2 associated regulator of MAPK1 subtype 1)
- GARS1 (glycyl-tRNA synthetase 1)
- GDF15 (growth differentiation factor 15)
- GOT1 (glutamic-oxaloacetic transaminase 1)
- GRB7 (growth factor receptor bound protein 7)
- GREM1 (gremlin 1, DAN family BMP antagonist)
- GULP1 (GULP PTB domain containing engulfment adaptor 1)
- H1-0 (H1.0 linker histone)
- HERPUD1 (homocysteine inducible ER protein with ubiquitin like domain 1)
- HES1 (hes family bHLH transcription factor 1)
- HMOX1 (heme oxygenase 1)
- IARS1 (isoleucyl-tRNA synthetase 1)
- IER3 (immediate early response 3)
- IFRD1 (interferon related developmental regulator 1)
- IL13RA1 (interleukin 13 receptor subunit alpha 1)
- INSIG1 (insulin induced gene 1)
- KDM3A (lysine demethylase 3A)
- KLF4 (KLF transcription factor 4)
- KLF5 (KLF transcription factor 5)
- KLF6 (KLF transcription factor 6)
- KLF9 (KLF transcription factor 9)
- KRT23 (keratin 23)
- LARP6 (La ribonucleoprotein 6, translational regulator)
- LPAR1 (lysophosphatidic acid receptor 1)
- MAN1A1 (mannosidase alpha class 1A member 1)
- MBNL2 (muscleblind like splicing regulator 2)
- MID1IP1 (MID1 interacting protein 1)
- MKNK2 (MAPK interacting serine/threonine kinase 2)
- MYC (MYC proto-oncogene, bHLH transcription factor)
- NEBL (nebulette)
- NFIL3 (nuclear factor, interleukin 3 regulated)
- NIBAN1 (niban apoptosis regulator 1)
- PCK2 (phosphoenolpyruvate carboxykinase 2, mitochondrial)
- PER1 (period circadian regulator 1)
- PHGDH (phosphoglycerate dehydrogenase)
- PLPP3 (phospholipid phosphatase 3)
- PNRC1 (proline rich nuclear receptor coactivator 1)
- PPP1R15A (protein phosphatase 1 regulatory subunit 15A)
- PSAT1 (phosphoserine aminotransferase 1)
- PTPN3 (protein tyrosine phosphatase non-receptor type 3)
- QKI (QKI, KH domain containing RNA binding)
- RCAN1 (regulator of calcineurin 1)
- RND3 (Rho family GTPase 3)
- S100P (S100 calcium binding protein P)
- SCGB1D2 (secretoglobin family 1D member 2)
- SCGB2A1 (secretoglobin family 2A member 1)
- SEPTIN10 (septin 10)
- SH3YL1 (SH3 and SYLF domain containing 1)
- SHMT2 (serine hydroxymethyltransferase 2)
- SLC1A4 (solute carrier family 1 member 4)
- SLC38A1 (solute carrier family 38 member 1)
- SLC38A2 (solute carrier family 38 member 2)
- SLC7A11 (solute carrier family 7 member 11)
- SMAD3 (SMAD family member 3)
- SOX9 (SRY-box transcription factor 9)
- SPRED2 (sprouty related EVH1 domain containing 2)
- STC2 (stanniocalcin 2)
- TES (testin LIM domain protein)
- TGFBI (transforming growth factor beta induced)
- TIMP1 (TIMP metallopeptidase inhibitor 1)
- TIPARP (TCDD inducible poly(ADP-ribose) polymerase)
- TNFAIP6 (TNF alpha induced protein 6)
- TPBG (trophoblast glycoprotein)
- TRIM2 (tripartite motif containing 2)
- TSC22D3 (TSC22 domain family member 3)
- TTC3 (tetratricopeptide repeat domain 3)
- UGDH (UDP-glucose 6-dehydrogenase)
- VEGFA (vascular endothelial growth factor A)
- VEZF1 (vascular endothelial zinc finger 1)
- WARS1 (tryptophanyl-tRNA synthetase 1)
- WIPI1 (WD repeat domain, phosphoinositide interacting 1)
- ZFP36L2 (ZFP36 like 2 zinc finger CCCH-type)

Decreased expression (23):
CALM1 CD24 CD69 CDC25A CES1 GOLGA8A GPX3 GRWD1 H2AZ2 HPGD HSPA1A IFIT1 LGALS3BP MAFB PI3 POLR2L RBM3 RPS4Y1 SELENOW SESN1 SLPI TCN1 WFS1
